CPC001 HCC515 24H-l 655240-10.0
Homo sapiens, Enrichr library LINCS L1000 Chem Pert

Set type: genes differentially expressed after treatment with a drug or compound
Resource: https://clue.io/

Up-regulated or higher (127):
ABCB6, ABHD6, ACD, ARHGAP19, ARSD, BCL7C, BCLAF1, CAPRIN1, CAST, CCDC30, CCND2, CDH3, COPS7B, COPS8, CRTAP, CYP2E1, DCSTAMP, DNMT1, DYNC1LI2, DYRK2, DYRK4, EI24, EPHX2, EPS8, FAM234B,
FSD1, GTPBP8, HSPA14, HUNK, IDUA, IER3, IGHMBP2, IL16, IL17RB, INO80B, IPO7, ITGA2B, ITGB1BP1, KAT7, KBTBD11, KCNA5, KCNQ2, KCNS3, KHDRBS3, KLHL9, KRT5, LAMC3, LAMP2, LDLRAP1, LGALS8,
LGI2, LGR4, MAB21L1, MAPK14, MAPKBP1, MAU2, MCTP1, MDN1, MEAK7, MOCS2, MOG, MPP3, MPZL1, NCAPD2, NEUROD6, NPBWR2, NPEPL1, NPHP4, NPR1, NQO2, NR4A2, NRIP3, NRP2, NRXN2, NTRK2,
OR10J1, ORC1, OSBPL7, P2RY13, PCBD1, PIGC, PNLIPRP1, PPP1R14B, PPP6R1, PRAMEF11, PRDM10, PRDM4, PRKX, PRR16, PRX, PRY, PSMF1, PTMA, RBM42, REEP4, RELB, RENBP, RIPOR1, RNF167, RPA1,
RREB1, RTN3, SERPINB13, SFRP1, SIGLEC8, SLC25A4, SMYD3, SYT1, SYT11, TADA3, TAF1D, TAPBPL, TAX1BP1, TBC1D1, TCP10L3, TCP11L1, TIMP3, TJAP1, TM4SF1, TMEM161A, TSKU, UCP3, VEGFA, WNT7A, WSB2,
XPNPEP1, YME1L1

Down-regulated or lower (63):
DLEC1 ADD3 ATG9A CNPPD1 DNASE2 DNASE1L1 EPB41L1 CHN2 QTMAN CAV2 ATXN7L1 CACTIN ATP6V0E1 NTRK2 ADAMTS7 IGFBP2 BNC2 ARHGAP35 AP1M2 C1orf159 CEP83 SLC25A16 CFLAR ATP6V1E1 C2orf72
GPATCH8 ASMT DICER1 SZRD1 BCLAF1 C6orf62 H2AC11 FZD1 BCAT1 EPHA7 CD8A CASP10 CALU ARPC2 BEND5 BTC PRKACA CLDN18 PDIA6 LST1 CCHCR1 DNAL4 AKR1C1 CENPS B4GALT7
CAPZB ATF4 BEX4 NUP133 ESS2 MAMLD1 DRAP1 CLDN7 ABHD5 AMMECR1 CREB3L1 AAK1 RRN3
